Set: BRD-A24396574_celastrol_HS578T_24_h_10_um
Species: Homo sapiens
Database: Harmonizome dataset LINCS L1000 CMAP Signatures of Differentially Expressed Genes for Small Molecules
Set type: small molecule perturbation
Association: gene-small molecule associations by differential expression of gene following small molecule perturbation
Measurement: gene expression by L1000 assay

Increased expression (137):
- NOX4 (NADPH oxidase 4)
- PRR15L (proline rich 15 like)
- IL6 (interleukin 6)
- XIST (X inactive specific transcript)
- KRT20 (keratin 20)
- DUSP1 (dual specificity phosphatase 1)
- SERPINF1 (serpin family F member 1)
- PTPN3 (protein tyrosine phosphatase non-receptor type 3)
- E2F2 (E2F transcription factor 2)
- FOS (Fos proto-oncogene, AP-1 transcription factor subunit)
- KRT23 (keratin 23)
- MAF (MAF bZIP transcription factor)
- G0S2 (G0/G1 switch 2)
- MAP7 (microtubule associated protein 7)
- SSBP2 (single stranded DNA binding protein 2)
- H1-2 (H1.2 linker histone, cluster member)
- DUSP6 (dual specificity phosphatase 6)
- MEF2C (myocyte enhancer factor 2C)
- CKLF (chemokine like factor)
- GPM6A (glycoprotein M6A)
- UCP2 (uncoupling protein 2)
- GDF15 (growth differentiation factor 15)
- EXPH5 (exophilin 5)
- SLC38A1 (solute carrier family 38 member 1)
- ERBB4 (erb-b2 receptor tyrosine kinase 4)
- 1060P11.3
- ANGPTL2 (angiopoietin like 2)
- CNPY3 (canopy FGF signaling regulator 3)
- EMX2 (empty spiracles homeobox 2)
- NCF2 (neutrophil cytosolic factor 2)
- EPCAM (epithelial cell adhesion molecule)
- MYH11 (myosin heavy chain 11)
- HSPA6 (heat shock protein family A (Hsp70) member 6)
- HSPA2 (heat shock protein family A (Hsp70) member 2)
- ETS2 (ETS proto-oncogene 2, transcription factor)
- PERP (p53 apoptosis effector related to PMP22)
- PLCL2 (phospholipase C like 2)
- GALNT6 (polypeptide N-acetylgalactosaminyltransferase 6)
- CCN2 (cellular communication network factor 2)
- ATF3 (activating transcription factor 3)
- MMP3 (matrix metallopeptidase 3)
- CEACAM6 (CEA cell adhesion molecule 6)
- GRB14 (growth factor receptor bound protein 14)
- BLNK (B cell linker)
- CPB1 (carboxypeptidase B1)
- C5AR1 (complement C5a receptor 1)
- H2BC12 (H2B clustered histone 12)
- HSD11B2 (hydroxysteroid 11-beta dehydrogenase 2)
- HOXD1 (homeobox D1)
- TBX2 (T-box transcription factor 2)
- F13A1 (coagulation factor XIII A chain)
- ARL4A (ARF like GTPase 4A)
- SLC39A4 (solute carrier family 39 member 4)
- FCGR2B (Fc gamma receptor IIb)
- PRKCQ (protein kinase C theta)
- LGALS4 (galectin 4)
- CXADR (CXADR cell adhesion molecule)
- MAN1C1 (mannosidase alpha class 1C member 1)
- SCGB2A1 (secretoglobin family 2A member 1)
- PLS1 (plastin 1)
- EGR1 (early growth response 1)
- CD9 (CD9 molecule)
- KRT19 (keratin 19)
- TSPAN7 (tetraspanin 7)
- CXCL14 (C-X-C motif chemokine ligand 14)
- PTP4A3 (protein tyrosine phosphatase 4A3)
- PLLP (plasmolipin)
- CXCL1 (C-X-C motif chemokine ligand 1)
- SCGB1D2 (secretoglobin family 1D member 2)
- TPSB2 (tryptase beta 2)
- ADIRF (adipogenesis regulatory factor)
- ANK2 (ankyrin 2)
- VSIG4 (V-set and immunoglobulin domain containing 4)
- HSPA1A (heat shock protein family A (Hsp70) member 1A)
- SEMA3C (semaphorin 3C)
- ALOX5 (arachidonate 5-lipoxygenase)
- ODC1 (ornithine decarboxylase 1)
- QPCT (glutaminyl-peptide cyclotransferase)
- HLA-DPA1 (major histocompatibility complex, class II, DP alpha 1)
- NR4A2 (nuclear receptor subfamily 4 group A member 2)
- PTGER4 (prostaglandin E receptor 4)
- AMIGO2 (adhesion molecule with Ig like domain 2)
- ACSL5 (acyl-CoA synthetase long chain family member 5)
- TPSAB1 (tryptase alpha/beta 1)
- GAB2 (GRB2 associated binding protein 2)
- EPB41L4B (erythrocyte membrane protein band 4.1 like 4B)
- ITM2C (integral membrane protein 2C)
- NMU (neuromedin U)
- PLA2G2A (phospholipase A2 group IIA)
- CCR2 (C-C motif chemokine receptor 2)
- FRZB (frizzled related protein)
- ZFPM2 (zinc finger protein, FOG family member 2)
- UTP14A (UTP14A small subunit processome component)
- PLBD1 (phospholipase B domain containing 1)
- ZDHHC11 (zDHHC palmitoyltransferase 11)
- TFPI2 (tissue factor pathway inhibitor 2)
- VDR (vitamin D receptor)
- OLFM4 (olfactomedin 4)
- IL13RA2 (interleukin 13 receptor subunit alpha 2)
- RHOBTB3 (Rho related BTB domain containing 3)
- ATP1B1 (ATPase Na+/K+ transporting subunit beta 1)
- SOD2 (superoxide dismutase 2)
- FCGR3B (Fc gamma receptor IIIb)
- VNN1 (vanin 1)
- ALDH5A1 (aldehyde dehydrogenase 5 family member A1)
- CTSS (cathepsin S)
- GPNMB (glycoprotein nmb)
- ASS1 (argininosuccinate synthase 1)
- DEPTOR (DEP domain containing MTOR interacting protein)
- FERMT1 (FERM domain containing kindlin 1)
- KLF5 (KLF transcription factor 5)
- EGFL6 (EGF like domain multiple 6)
- CD14 (CD14 molecule)
- DNM3 (dynamin 3)
- ARRB2 (arrestin beta 2)
- SOX4 (SRY-box transcription factor 4)
- REG1B (regenerating family member 1 beta)
- MMP1 (matrix metallopeptidase 1)
- NR4A1 (nuclear receptor subfamily 4 group A member 1)
- MANSC1 (MANSC domain containing 1)
- SFN (stratifin)
- IL1B (interleukin 1 beta)
- CXCL8 (C-X-C motif chemokine ligand 8)
- CCL13 (C-C motif chemokine ligand 13)
- H2BC12L (H2B clustered histone 12 like)
- BTG2 (BTG anti-proliferation factor 2)
- ABCG1 (ATP binding cassette subfamily G member 1)
- ZNF331 (zinc finger protein 331)
- INAVA (innate immunity activator)
- VAV3 (vav guanine nucleotide exchange factor 3)
- HLA-DQB1 (major histocompatibility complex, class II, DQ beta 1)
- P2RX5 (purinergic receptor P2X 5)
- ALOX5AP (arachidonate 5-lipoxygenase activating protein)
- AKR1C3 (aldo-keto reductase family 1 member C3)
- UGT8 (UDP glycosyltransferase 8)
- AQP3 (aquaporin 3 (Gill blood group))
- RGCC (regulator of cell cycle)

Decreased expression (44):
SRC, PEX11A, LBR, LRRC41, TUBB6, DDX3Y, KCTD3, NR3C1, OPN3, SOAT1, WWTR1, TNKS, FSTL1, SLC25A37, CENPF, CAB39, AKR7A2, MACF1, KIF1B, PDLIM5, SEC23A, DHCR24, ALCAM, SLC39A6, S100A7,
ADAM9, MYH10, LAMC1, WASHC4, ACSL3, GAS1, ATP6V1A, ATP6V1D, PGC, PCM1, TNFRSF21, PRKAR1A, CHSY1, IL6ST, TMED5, ARHGAP29, CLU, FLNB, SEC24A
